# linc1230 experiment 38

Organism: Mus musculus
Source: LncRNA2Target, expression changes after lncRNA knockdown or overexpression

Genes that go up (2):
Sdr42e1, Neto2
